# Ventricular hypertrophy C0340279 mouse GSE4678 sample 313

Organism: Mus musculus
Source: Enrichr library Disease Perturbations from GEO
Set type: genes differentially expressed in disease samples or models against controls
Resource: http://www.ncbi.nlm.nih.gov/geo/

Up-regulated or higher (320):
2310061I04Rik, Ablim1, Acads, Acat1, Ace, Acsl1, Acss1, Actn4, Akr1b1, Akr7a5, Aldh1a1, Alpk2, Ank, Ank1, Anp32b, Anxa1, Anxa5, Ap3d1, Apobec2, Apod, Apoe, Aqp1, Arf5, Arl2bp, Arpc1b,
Arpc5, Arpc5l, Art3, Asb11, Atf5, Atp1a1, Atp6ap1, Atp6ap2, Atp6v1e1, Atp6v1g1, B2m, BC004004, Bckdha, Bhlhe40, Bicc1, C3, C4b, Ccl21a, Ccnd1, Ccnd2, Ccng1, Ccser2, Cd34, Cd9, Cd93,
Cdc34, Chmp1a, Ckb, Clptm1, Clptm1l, Cltc, Cnn2, Col15a1, Col1a1, Col5a1, Col5a2, Col6a1, Col6a3, Coq10a, Cox19, Csnk1a1, Ctdsp1, Ctla2a, Ctps1, Ctsa, Cxcl12, Cyb5r3, Cygb, Dlat, Dlst,
Dpt, Dpysl3, Dusp3, Dynll1, Dynlrb1, Ecm1, Egr1, Ehd4, Eif1, Eif3f, Eif4a2, Eif4e, Emp1, Eno1b, Ephx1, Ephx2, Esam, Etfdh, F2r, Fabp5, Fam174b, Fbln1, Fbln2, Fbn1, Fdx1,
Fermt2, Fez2, Fhod3, Fibin, Fkbp9, Flnc, Fn1, Fstl1, Ftl1, Fxyd5, Fyco1, Gas6, Gask1b, Gdf15, Gdpd3, Ghr, Gm10268, GM19420, GM3601, Gm9790, Gng11, Grcc10, Grpel1, Gstm1, Gsto1,
Gyg1, Hacd1, Hadh, Hk2, Hnrnpab, Hspb8, Dap, Ifitm3, Igfbp6, Immt, Inppl1, Ipo7, Itgb5, Itih5, Itm2c, Itpkb, Ivns1abp, Kctd10, Kctd17, Lamc1, Lonp1, Loxl1, Lrp1, Ltbp2, Ltbp3,
Lyz2, Mafk, Map1lc3b, Map4, Map7d1, Mapkapk2, Mcrip2, Meox1, Mfap4, Mfap5, Mgst3, Micos10, Mid1ip1, Mmut, Morf4l2, Mprip, Mrpl30, Mrpl39, Mrpl4, Msrb1, Mt2, Psap, Mtch1, Mvb12b, Mxra8, Myh6,
Myl4, Myl7, Myl9, Myot, Nars1, Ncbp2as2, Nckap1, Ndufa7, Ndufb10, Ndufs8, Nfkbia, Niban2, Nr1d1, Nrtn, Olfml3, Otulin, Pacsin2, Parm1, Pcolce, Pdcd5, Pdha1, Pdk2, Pdk4, Pea15a, Pfkl,
Pfkp, Phb2, Pi16, Pla1a, Pls3, Plxnb2, Pnpla2, Rbp7, Popdc2, Popdc3, Ppib, Ppic, Ppif, Ppp1r14c, Pptc7, Prdx3, Prdx5, Prelp, Prg4, Prkaca, Pkd1, Prpf19, Prxl2b, Psmb5, Psmd14,
Psmd2, Psme1, Ptgis, Ptp4a3, Pmp22, Rab1b, Rabac1, Rasl11b, Rbp1, Rcan1, Rela, Rere, Retreg1, Rexo2, Rflnb, Rhbdf1, Rnase4, Rpl36al, Rpl3l, Rps27l, Rps8, Rrad, Rtn4, S100a10, S100a11,
S100a13, S100a6, Samm50, Sar1a, Sar1b, Sdcbp, Sdhc, Selenom, Serpina3n, Serpinb6a, Serpine1, Serpine2, Serpinf1, Serping1, Setd3, Sgca, Sh3bgrl3, Slc16a1, Slc2a4, Slc4a3, Sln, Smpd1, Spcs3, Sptan1, Stab1,
Stard7, Sulf2, Sun2, Svep1, Synpo, Tax1bp3, Tceal9, Tcl1b3, Tgfb3, Thbs4, Timm17a, Timm44, Tmbim1, Tmem126a, Tmem176b, Tmod1, Tnfrsf12a, Tnfrsf1a, Tnip1, Tnxb, Tpi1, Tpm4, Traf3, Trim47, Trim54,
Tsc22d4, Tspan9, Tuba1a, Tuba8, Txn1, Txnip, Ube2b, Ube2z, Ubxn1, Ucp2, Unc5b, Uqcrb, Usp47, Vegfb, Vkorc1, Ybx3, Yipf7, Ywhah, Zbtb47

Down-regulated or lower (280):
Prnp, Jund, Gsta4, Irgm2, Lrg1, Ginm1, Hint1, Col4a1, Col4a2, Fkbp1a, Polr2l, Slain2, Tprg1l, Rxrg, Mpi, Shisa5, Slc25a13, Nrap, Egln3, Agpat3, Pgm2, Timm8b, Rgs2, Ano10, Mknk2,
Alpk3, Park7, Gabarapl1, Dync1h1, Adcy6, Rpl36a, Fhl1, Slc25a20, Sdhaf4, Slmap, Acad11, Ifitm2, Psmb8, Nudt3, Cmbl, Ccdc80, Adhfe1, P4hb, Acox1, Msn, Ivd, Clip1, Clpx, Carm1, Ywhag,
Erdr1x, Selenbp1, Btbd1, Fah, Gm3150, Actb, Gbp7, Tubb5, Cct3, Churc1, Thrsp, Creg1, Akr1a1, Ppp2ca, Mrps24, Flot1, Gfm1, Pabpc1, Npc2, Ces1d, Slc25a42, Mat2b, Mov10l1, Gpsm1, Ldb3,
Psme2, Mrpl14, Dnajb9, Gmnn, Ltbp4, Cd59a, Atp6v0c, Cops9, Col3a1, Aifm1, Sparc, Dennd5a, Rab12, Gsn, Pkig, Fgf13, Eif4a1, G0s2, Ppm1b, Ift81, Uqcc1, Timm10, Cdk2ap1, Tango2, Rnf10,
Hspg2, Rangrf, Hint3, Tmem50b, Hopx, Acot7, AY036118, Calm2, Entpd5, Kdg4, Spryd7, Apbb1, Lclat1, Cct6a, Abca8a, Kpna2, Grb14, Nomo1, Immp1l, Plin3, Rpl7, Gstk1, Art1, Nudt7, Dhrs11,
Eif3h, Capza2, Lpin1, Prdx6, Myo18a, Ndufc2, Lmo7, Gm6788, Iigp1, H2-Ab1, Pkp2, Mtx2, Fbp2, Mmp2, Nppa, Pxmp2, Nkx2-5, Snx17, Klhdc3, Rpl21, Gmpr, Rbfox1, Mmadhc, Cox6c, Hhatl,
Il15, Crip1, Pink1, Metap2, Phpt1, Pcca, Rpl18, Casq1, Ak3, Slc6a8, Lum, Mcee, Ptcd3, Dynll2, Rpl35, Coq5, Asb14, Frmd5, Dld, Stat3, Fastk, Lrpprc, Alas1, Pigp, Tmem38a,
Abcc9, Plekhb2, Gbp6, Gpc1, Ubr5, Abhd1, Coq7, Nutf2, Myzap, Asb8, Cish, Fmc1, Enah, Cd74, Nedd8, Rbm38, Hk1, Mrpl23, Ndrg4, Amd1, Dcaf11, Fkbp4, Sord, Calu, Tmem106b,
H2-T23, Dtnbp1, Nipsnap2, Pim3, Alad, Nampt, Tmx1, Ppa2, Mrpl27, Col6a2, LOC100505088, Tmsb10, Plbd1, Igfbp4, Aldh6a1, Gbp2, Nfe2l1, Slc38a2, Serpinh1, Rheb, Msrb2, Tmem70, Gpt, Pfkfb1, Stat1,
Xirp1, Pfn1, Timp2, Lamtor3, Irgm1, Cpeb3, Gm10269, Fblim1, Glud1, Tmem14c, Hccs, Myl1, Eif4h, Comt, Ifngr2, Mlf1, Mif, Slc20a2, Rtn2, Ca14, Klf15, Mfge8, 6720475J19Rik, Cdv3, Efnb3,
Retnla, Eng, H2-Aa, Hsdl2, Samd4, Noct, Nfs1, Eci2, Col1a2, Pah, Psmb9, Ttll1, Gpcpd1, U2af2, Bckdhb, Mrps16, Osbpl1a, Msl3, 1200016E24RIK, Txlnb, Limch1, Il10rb, Tmbim4, Fitm1, Smim26,
Myh7, Apip, Acacb, Bgn, Cfl1

Study: GSE4678
